Organism: Homo sapiens
Source: Harmonizome dataset CMAP Signatures of Differentially Expressed Genes for Small Molecules
Set type: small molecule perturbation
Association: gene-small molecule associations by differential expression of gene following small molecule perturbation
Measurement: gene expression by microarray

Increased expression (97):
- CCND2 (cyclin D2)
- RERE (arginine-glutamic acid dipeptide repeats)
- IKZF1 (IKAROS family zinc finger 1)
- SPRY1 (sprouty RTK signaling antagonist 1)
- NOVA2 (NOVA alternative splicing regulator 2)
- PLA2G3 (phospholipase A2 group III)
- CYP2B6 (cytochrome P450 family 2 subfamily B member 6)
- SLC5A2 (solute carrier family 5 member 2)
- CCDC177 (coiled-coil domain containing 177)
- ACTC1 (actin alpha cardiac muscle 1)
- FGF16 (fibroblast growth factor 16)
- UGT2B15 (UDP glucuronosyltransferase family 2 member B15)
- TSPAN9 (tetraspanin 9)
- HPX (hemopexin)
- SEC22A (SEC22 homolog A, vesicle trafficking protein)
- TESMIN (testis expressed metallothionein like protein)
- CAMK4 (calcium/calmodulin dependent protein kinase IV)
- ASPH (aspartate beta-hydroxylase)
- BLTP3B (bridge-like lipid transfer protein family member 3B)
- TRPC1 (transient receptor potential cation channel subfamily C member 1)
- LAMA4 (laminin subunit alpha 4)
- ARAP1 (ArfGAP with RhoGAP domain, ankyrin repeat and PH domain 1)
- MCTP2 (multiple C2 and transmembrane domain containing 2)
- ACTN2 (actinin alpha 2)
- CYP7B1 (cytochrome P450 family 7 subfamily B member 1)
- GCNT2 (glucosaminyl (N-acetyl) transferase 2 (I blood group))
- IL1RAP (interleukin 1 receptor accessory protein)
- RHBG (Rh family B glycoprotein)
- EPHB1 (EPH receptor B1)
- SH3BP2 (SH3 domain binding protein 2)
- VDR (vitamin D receptor)
- CACNA1I (calcium voltage-gated channel subunit alpha1 I)
- OR2F1 (olfactory receptor family 2 subfamily F member 1)
- LMX1B (LIM homeobox transcription factor 1 beta)
- GGT1 (gamma-glutamyltransferase 1)
- PMS2P3 (PMS1 homolog 2, mismatch repair system component pseudogene 3)
- SNCAIP (synuclein alpha interacting protein)
- ZNF3 (zinc finger protein 3)
- SNCG (synuclein gamma)
- PRMT2IP (PRMT2 interacting protein)
- INHBA (inhibin subunit beta A)
- ETV5 (ETS variant transcription factor 5)
- TRPV4 (transient receptor potential cation channel subfamily V member 4)
- RASIP1 (Ras interacting protein 1)
- ING2 (inhibitor of growth family member 2)
- SNHG14 (small nucleolar RNA host gene 14)
- TUBGCP2 (tubulin gamma complex component 2)
- DLGAP4 (DLG associated protein 4)
- ALK (ALK receptor tyrosine kinase)
- MAOB (monoamine oxidase B)
- ICA1 (islet cell autoantigen 1)
- CD8A (CD8 subunit alpha)
- OR2H2 (olfactory receptor family 2 subfamily H member 2)
- ST3GAL4 (ST3 beta-galactoside alpha-2,3-sialyltransferase 4)
- CYP2A7 (cytochrome P450 family 2 subfamily A member 7)
- LPL (lipoprotein lipase)
- RGS10 (regulator of G protein signaling 10)
- TEX14 (testis expressed 14, intercellular bridge forming factor)
- PTK2B (protein tyrosine kinase 2 beta)
- ADAP2 (ArfGAP with dual PH domains 2)
- PCNX1 (pecanex 1)
- DZIP3 (DAZ interacting zinc finger protein 3)
- SYNDIG1 (synapse differentiation inducing 1)
- GK2 (glycerol kinase 2)
- KCNAB1 (potassium voltage-gated channel subfamily A regulatory beta subunit 1)
- ADGRA2 (adhesion G protein-coupled receptor A2)
- CLIC2 (CLIC family member 2)
- ADCK2 (aarF domain containing kinase 2)
- PRB1 (proline rich protein BstNI subfamily 1)
- CR1 (complement C3b/C4b receptor 1 (Knops blood group))
- GNAT2 (G protein subunit alpha transducin 2)
- FLOT1 (flotillin 1)
- TM4SF20 (transmembrane 4 L six family member 20)
- HPGDS (hematopoietic prostaglandin D synthase)
- ARHGAP25 (Rho GTPase activating protein 25)
- ZNF609 (zinc finger protein 609)
- PAPPA2 (pappalysin 2)
- SAG (S-antigen visual arrestin)
- DCN (decorin)
- GAS7 (growth arrest specific 7)
- CARD9 (caspase recruitment domain family member 9)
- LLPH (LLP homolog, long-term synaptic facilitation factor)
- TMOD1 (tropomodulin 1)
- MYEF2 (myelin expression factor 2)
- CACNA1G (calcium voltage-gated channel subunit alpha1 G)
- TFAP4 (transcription factor AP-4)
- FCAR (Fc alpha receptor)
- CADM4 (cell adhesion molecule 4)
- CDC14A (cell division cycle 14A)
- MX1 (MX dynamin like GTPase 1)
- MAPK7 (mitogen-activated protein kinase 7)
- KLHL25 (kelch like family member 25)
- VCAN (versican)
- PHF24 (PHD finger protein 24)
- BARX2 (BARX homeobox 2)
- CCL27 (C-C motif chemokine ligand 27)
- ACACB (acetyl-CoA carboxylase beta)

Decreased expression (97):
DDX54 INO80D DRAP1 CAPN5 SLC67A1-AS S100A6 DGAT1 SLC8B1 UPK2 HOXC5 ITIH2 SEMA4D CRYBB2P1 OAS3 PLCD1 IFI6 TCIRG1 HMOX1 IFI35 NAA80 CAPRIN2 DFFB ARID3B LSM14B LOXL1
EXD3 ARMC6 TRAPPC14 INPP5J IRF2BP1 TRABD WFDC2 FKBP10 DNAJA4 ZNF34 TRPV1 LRP5L MCRS1 TRMU RNF122 SIGLEC15 GRPR MYO19 OR7E156P FUZ ARHGEF26 FBXL6 KLHL21 RLN1 H3C6
CARD8 SCN10A PLD2 RAI2 ZNF37BP GNG13 CYP26A1 SNAPC2 CLSTN2 BAGE NAB2 MCOLN1 MVD KLRG1 OR7E47P FBXL7 GPX2 MFAP2 B3GNT3 RAB30 OVGP1 TBC1D17 EPHA2 SLC26A6 ZNF280A
ELP6 RPL10L DYRK3 H1-3 ETV6 ROM1 STK16 THBS3 KLF3 ZNF134 CCDC69 ADAM15 TNS2 IL4R SNTA1 POMT2 FARP2 DNAJC28 GAMT OR1D2 BMP4 PACS1

Set: nafcillin-4103
